# Transient Tt-Seq Brd4-Nut Recovery GSE133164 1

Organism: Mus musculus
Source: Enrichr library RNAseq Automatic GEO Signatures Mouse
Set type: genes differentially expressed between conditions of a GEO RNA-seq study

Up-regulated or higher (250):
Gm5418, Astn2, Rad21, Jdp2, Prkdc, Gm16205, Gm12807, Gm20662, Gm29550, Zfand6, Saal1, Mpc2, Sdhb, Commd7, Rars2, Lnpep, Slc25a23, Atp5mg, Mpp7, Hpf1, Gars1, Rps23-ps1, AI987944, Grhpr, Cops4,
Gabrg1, Prune1, Gm20521, Btbd2, Fyn, Selenof, Stmn1, Cntn4, Ints4, Paip2b, BC026585, Gm2522, Bzw1, Hadha, Nup54, Cryab, Itk, H2-T23, Cetn2, Gm9225, Acp5, Igfbp2, Sqle, Rps13, Gm11452,
Rcn2, Bex1, Rpl34-ps1, Stk3, Zyg11b, Dhrs1, Gm13231, Crat, Ckap2, Itm2c, Xylt1, Tsc22d3, Fads1, Brsk1, Mlxipl, Atp6v1a, Gm4199, Pan2, Iah1, Gm13416, Galk1, Ccdc34, Sft2d1, Gm5851, Elob,
Tram1, Phactr1, Ndufc2, Gm27018, Cfdp1, Stt3b, Gchfr, Bckdhb, Kctd12b, Cfap126, Gabarapl2, Echdc1, Lman1, Vmn1r-ps97, Lnpk, Atg16l2, Gm14676, Tmem107, Vps13b, Gm14539, Gm13408, Rps11, Gpr174, Cldn11, Ldha-ps,
H4c1, Gm12799, Idh2, Gm12791, H6pd, Sirt3, Gm38280, Gm5210, Ptgr3, Ndufaf2, Glud-ps, Ift80, Kif11, Gm6542, Arl13b, Gm43191, Phf6, Asns, Fastkd1, Mknk1, Gm5253, Fbxo7, Gm6781, Gm13835, Cpox,
Crebl2, Steep1, Etv5, Phactr4, Gm6828, Hlcs, Praf2, Ube2m, Gm29602, Paip2, Ccng2, Ppp1r13b, Plod2, RP24-380D10.3, Gpt2, Mrpl13, Gm9353, Gm7067, Rps3a3, Cyp51, Fh1, Eif1a, Ppp1ccb, Rpl15-ps4, Pja1,
Gm20537, Pde3a, RP23-354L15.1, Nhlrc2, Gm12722, Prdx5, Stxbp1, Tmem237, Syngr3, RP24-445L16.4, Tmx3, Psma2, Lancl1, Acaa1b, Gm9577, Kank2, Gm16439, Vbp1, Mettl9, Tsen15, Cmc2, Gm5912, Lix1l, Melk, Ndfip2,
Gm7551, Sv2a, Gnpat, Gm14538, Rab23, Nol12, Stxbp2, Gm5644, Gm13500, Ube2a, Rps12l1, Tyrp1, Gart, Xrcc2, Gm12152, Tmem161a, Smdt1, Gm28043, Fkbp6, Ppa1, Tmem167b, Ice2, Osbpl6, Eif3s6-ps2, Gpam,
Cat, Prdx3, Pole4, Apip, Gm18944, Ptms, Racgap1, Serpinb6a, Lsm4, Nsun2, Cnot10, Cdc50c, Hmmr, Fastkd5, Gm3329, Gtf2h2, Rnf26rt, Slc9d1, Cul4b, Mrpl14, Tmem135, Atad2, Prkci, Rfc3, Nudcd2,
Pofut2, BC055324, Cse1l, Kif5c, Ptges3-ps, Idh1, Uba6, Atp5mk, Psmc6, Gm5424, Ipo5, Fcho2, GM17349, Nadk2, Cpne3, Scd3, Gm15335, Gins1, Hspd1-ps3, Vta1, Gm15495, Eif3e, Tbl1x, Tubg2, Gm15045

Down-regulated or lower (250):
1700071K01Rik, 1700084J12Rik, 1810055G02Rik, 2200002D01Rik, 9430025C20Rik, 9430038I01Rik, A130010J15Rik, A4galt, Abcd4, Acad12, Actn2, Adck1, AI846148, Aifm2, Akr1c20, Aldh3b3, Ammecr1l, Apba1, Apoo, Aqp7, Arhgap42, Armc2, Arrdc1, Atg101, Atp6v1g1,
Atp8b1, Atxn1l, AW146154, B3gnt4, Banp, BC048546, BC049715, Bcl9l, Bend4, Bhlhe40, Bmp3, Bsn, Btg3, Bysl, Cachd1, Capn3, Cbfa2t2-ps1, Cdadc1, Cdc42ep3, Cdc42se1, Cep250, Clcn2, Col4a5, Cox6c2, Cpeb4,
Csrnp3, Ctrb1, Cul9, Cwc22, Cwc25, Cxcl14, Cysltr1, Dapk2, Dedd2, Dennd2c, Dffb, Disc1, Disp2, Crp, Dnase1l3, Dnd1, Dpp4, Dyrk1b, Dzip1, Eeig1, Efemp2, Eif2ak3, Epg5, Fam234b, Fam81a,
Fcgr4, Fem1a, Fgf8, Fgfr2, Fhip1b, Ficd, Fitm2, Flot1, Flt1, Fosl1, Ggt5, GM10172, Gm11408, Gm11524, Gm11824, Gm12630, Gm12645, Gm13316, Gm14150, Gm14240, Gm14267, Gm14849, Gm14917, Gm16464, Gm16523,
Gm17796, Gm17906, Gm20796, Gm29288, Gm38040, Gm45213, Gm5315, Gm5478, Gm8141, Gm8337, Gm8502, Gm8506, Gm8813, Gpr68, Grb2, Grem1, Grhl3, Grin2a, Hivep2, Id1, Id2, Iffo2, Igsf9b, Ikbke, Inpp4a,
Insrr, Ip6k1, Irs2, Kansl2, Kcnj13, Kcnk1, Kif18b, Klf4, Klhl18, Krt16, Krtap3-2, Layn, Lgalsl, Lox, Lpar6, Lrrc4, Lrrc7, Manbal, Map1a, Matcap1, Mc1r, Mfap3l, Mif4gd, Miga1, Mmp24,
Morn1, Mrpl19, Mtcl1, Mtmr9, Mylk, Naa20, Naca, Nags, Nectin2, Nfkbia, Nipa1, Nrbf2, Nrxn3, Nuak2, Nxt2, Oprk1, Osr2, Pacc1, Parp3, Pate13, Pcolce, Phlda3, Phlpp2, Plk2, Polg2,
Pou1f1, Pou6f2, Ppfibp2, Prag1, Psma4, Pwwp2a, Pxmp4, R3hdm4, Rasl2-9, Rbm18, Rbm33, Rell2, Ripor2, Rnd3, Rnf34, RP24-351P7.2, Rpgrip1, Rpl7, Rrp7a, Runx1, Sack1f, Scn3b, Selplg, Sgpp2, Sh3gl2,
She, Slc45a1, Slc7a6os, Slc9b2, Smcr8, Snapc4, Sox10, Stxbp6, Suclg2, Sulf2, Syngr2, Sytl4, Tada1, Tap2, Tbc1d2, Tbce, Tfap2a, Thap1, Thrb, Tinagl1, Tlr4, Tmem240, Tnfaip3, Tnfaip8, Tnfrsf21,
Tnfrsf26, Trim23, Tuba3a, Tut1, Ubac2, Ubox5, Uggt2, Vps37b, Wnt5a, Wwc1, Xaf1, Xkrx, Zbtb17, Zbtb48, Zbtb5, Zbtb9, Zc3h12c, Zfp12, Zfp316, Zfp512b, Zfp691, Zfp85, Zfp869, Zik1, Znfx1

Study: GSE133164
